Organism: Homo sapiens
Source: Harmonizome dataset LINCS L1000 CMAP Chemical Perturbation Consensus Signatures
Set type: small molecule perturbation
Association: gene-small molecule associations by differential expression of gene following small molecule perturbation
Measurement: gene expression by L1000 assay

Increased expression (323):
PCDHA10, H3-4, COG4, HOXA7, CTF1, SLC49A3, SPTBN4, HFE, NPFFR1, BCL7C, ARVCF, CABP5, JPH2, ATG7, REM1, GLP2R, CNTN2, ARF3, KLHDC4, PPP2R1A, SCN1B, SDHA, NUDT7, TAOK1, ZNF76,
TNFRSF13B, CDK10, MUC3A, TRMT2B, APEX2, GDAP1, RPS6KA1, SDHAP1, TTTY15, CA11, DHRS3, TMEM209, TNFSF15, NUBP2, CCDC71, ANO2, PRICKLE3, RFWD3, HYI, FOXH1, SLC1A7, MVK, VSX1, TEX13B, HSF4,
ADRB2, WDR25, CRX, SLC5A12, KIAA0319L, KARS1, SSTR3, GRIK5, PAFAH2, DSN1, PRLH, SLC7A2, ICAM5, LPAR4, RAB4B, MAP2K7, ABHD17A, LRAT, FGF2, KRT32, NDUFS6, TRIM45, TBXA2R, AGRP, ACSF2,
POU5F1B, PVT1, GGTLC1, KRTAP4-7, CHEK2, CXCR4, PRKACG, TH, H2BC3, ABO, BIRC5, RIMS2, CDKL5, KSR1, PSORS1C2, SURF2, HCRT, RXFP3, SLC22A6, DHX58, USP49, CRYBB3, GP1BB, MYCT1, POU5F1P3,
ZMYM1, PLEKHH3, ARR3, ANO10, WNT16, COX4I1, H4C1, MATK, TSR2, MAPK8IP2, G6PC1, S1PR2, DDO, CCDC22, ST3GAL4, CHMP1A, STK11, AOC4P, LAS1L, TXNRD2, HAPLN2, VSIG10, KHK, PRR14L, SLC25A10,
ZNF480, MBL1P, BEGAIN, PTMA, TMEM39B, FRMD1, ERAL1, LIM2, TLE6, LINC01587, SAP30L, CRYBB1, CYB5R2, NPVF, ADRA2B, PECR, SLC30A3, GBX1, FLOT2, CEP112, MTMR12, USP10, SMAD3, TRADD, CRTC1,
S1PR5, MIA2, SLC13A2, CST6, KREMEN2, PDE12, COG7, TSPO, KIAA1614, SLC25A21, GP9, SDK2, NPPC, ALDH3B2, SHH, PLEKHJ1, TCF25, C6orf15, KCNC2, ACOT8, ART4, ATPAF2, NEU2, TBX5, VAC14,
MYBL1, MPP3, CLIC2, DENND2D, IDH3G, PICK1, BORCS8, TMEM106C, THOP1, TSHZ2, NPTX1, HYAL2, TBKBP1, TIMM17B, LYPLA2, ACE, CAMK1, SLC6A7, MTMR10, PPP2R5D, PDC, THRB, RORC, CD72, DSC1,
OCM2, CRYGC, IFNA2, VPS4A, NACA4P, TNMD, FAM110D, PLPP2, MAP6D1, MINDY1, MYL6, GRTP1, ABCB8, MCPH1, TEX14, CLEC1A, HEXA-AS1, SCARA3, GDNF, ZXDB, GJC2, USP5, PQBP1, UNC93B1, PDE4C,
KRTAP5-8, ZBTB24, GPR25, PRPF4, LITAF, DBF4B, SNCG, CLDN11, ADAT1, TMEM268, AAAS, GNAT1, PCDHA9, TTC38, FTO, DDX19A, SUOX, CCDC9, DNASE1L2, NEUROG3, CCIN, B3GALT1, MAML3, ALG3, LY6G6C,
NEUROG1, SELE, SLC25A30, CCT8L2, STARD8, POU2F3, CEACAM3, PMCH, SLC14A2, H2BC15, TXN2, BMX, RAB35, DRG2, H2BC17, CXCR1, CLDN6, BPESC1, ERC2, CD63, ACAD10, EXOG, MSRA, PURG, ZNF771,
ZC4H2, ANXA9, SLC12A3, TEX264, INSRR, ABCB9, NONO, ROGDI, KRTAP5-9, PGLYRP1, COX7C, CAND2, CCR3, FCGR1A, NMRK2, GRK1, CYB561, USP9Y, HJURP, LHX5, SMYD5, PAX6, ADAM15, SIRT2, LGALS9,
TCTN1, PRDM14, RNF125, SPATS2, SHB, PNPLA4, L1TD1, OR2J2, FZD9, TTPA, MAPK3, SLC25A1, GDPD2, TAF7L, THNSL2, TAS2R8, SPO11, CENPO, H2AC14, TMEM11, CDH12, NPIPB3, ABCB11

Decreased expression (196):
USP20, CASK, JAG1, RPP38, SERTAD2, GFPT1, MICAL2, PDIA5, SLC2A1, LEF1, LMCD1, ZNF106, NAMPT, TSPYL5, WASF3, STAM, NUP133, KAT6B, NOTCH3, INPP1, TXNRD1, STK24, HIPK1, PHLDA1, C11orf24,
SCN3A, KIF26B, DSG2, AREG, FBXL14, VCAN, PITPNA, REC8, DCAF4, FNDC3A, DOK4, CD14, PLSCR1, MYO10, TMBIM1, KCNJ8, SNAI2, BACH1, TJP1, CCR7, MIR22HG, PELO, LTBP1, MAPK6, MS4A1,
USP16, TRIB2, TNS1, ATP2C1, HDAC4, SEC14L1, GARRE1, IRF4, MXI1, RNF6, STK38L, CLCN6, LAMC1, NOTCH4, ELOVL2, MOK, XPOT, NPTN, AEBP1, KCNK1, PYCR1, BTG3, MAMLD1, BCL2L2, SPON1,
RPGR, DYRK2, RBM7, MFAP5, ADNP, RAPGEF2, SEL1L, PFKFB2, MAFB, PDGFRB, PCDH17, NPEPPS, HSD17B12, KIF3A, MPHOSPH10, PIK3C2A, DYNLL1, HEPH, MAVS, BRD7, ALOX5, DIP2C, THBS2, WAC, P4HA2,
SQOR, PGM1, SLC38A2, PRNP, PRELP, ABTB2, COPB2, DDIT4, DENND5A, CSGALNACT2, RIPK2, E2F5, EREG, SLC7A1, SORBS1, ZHX3, IKBKB, RASL12, GATAD2A, CD99, ANKS1A, MAP1A, UPF2, B4GALT6, ICOS,
AKAP9, CMAHP, SPARC, CAND1, TRPV2, THBS4, GCLC, IRS2, LINC00115, BTG1, PTPRM, SHMT2, TSG101, DKK3, FNBP4, SELL, TCF4, SETDB1, PDZD8, DUSP4, HS2ST1, CPA3, DCUN1D2, TOP1, DFFB,
RNF13, PIK3R3, NPC1, EPS15, CHST2, ADAM9, SINHCAF, ACVR2B, JAK2, TAOK3, INHBA, TFB2M, ELOVL5, UBE2H, KHNYN, CDK7, MYCBP2, HTRA2, MARCKS, SP100, AKR1C2, MAN2A2, CCR6, OSBP, RAB6A,
ST3GAL6, RNF111, SEC24D, PDXDC1, USP25, WASF2, RC3H2, NUDT11, ROCK1, SIK1, ELF1, TBL2, GPR183, DPP6, NPAS3, GOLGA5, TASP1, MCM3AP-AS1, SLC30A9, SYT11, SSH1

Set: BRD-K12925598
